# LJP005 HT29 24H-nilotinib-10

Organism: Homo sapiens
Source: Enrichr library LINCS L1000 Chem Pert
Set type: genes differentially expressed after treatment with a drug or compound
Resource: https://clue.io/

Up-regulated or higher (127):
ABLIM1, ACADVL, ACKR3, ADD3, ALDH2, ALDH5A1, ALDH7A1, AMACR, ANKRD10, ANXA3, AOC1, ARMCX1, ASNS, ASS1, ATF4, BASP1, BTG1, CANX, CAT, CCNG1, CCNG2, CCPG1, CPA3, CPNE1, CRISP3,
CYP39A1, DAAM1, DACH1, DDIT4, DDX3Y, DDX60, DLD, DNAJB2, EIF1AY, EPHX1, FGFR1, GALNT12, GLRX, GOLPH3L, GSDMB, GSN, H1-0, H2AC6, HERPUD1, HLA-B, HLA-C, HLA-E, HLA-F, HMOX1, HSDL2,
IDH1, IFI27, IFI44, IFI44L, IFI6, IFIH1, IFIT1, IFITM1, INPP4B, INSIG2, IRF7, ISG15, ITM2C, KDM5D, KRT23, LAMP2, LCN2, LGR5, MME, MS4A3, MX1, NEAT1, NMRK1, NRCAM, NUCB2,
NUPR1, OAS1, ORAI3, PBLD, PCCA, PCK2, PDZK1, PHGDH, PHYH, PIK3C2B, PIK3IP1, PPIC, PROM1, PRSS23, PRUNE2, PSMB8, PTPRK, RAP1GAP, RARRES1, RASGRP1, RETREG1, RPS4Y1, RRAGD, RSRP1, SAT1,
SELENBP1, SH3BGRL, SLC15A2, SLC26A2, SLC2A10, SLC37A4, SLC67A1, SSR4, STK38, SULT1C2, SYNGR1, TM7SF2, TMC5, TMEM135, TOX3, TPP1, TRAF5, TRIM2, TSC22D3, TST, UGDH, WFDC2, WIPI1, XBP1, YPEL5,
ZBTB10, ZHX2

Down-regulated or lower (75):
- SRSF7 (serine and arginine rich splicing factor 7)
- TM4SF1 (transmembrane 4 L six family member 1)
- DTL (denticleless E3 ubiquitin protein ligase adapter)
- GINS2 (GINS complex subunit 2)
- PUM3 (pumilio RNA binding family member 3)
- NETO2 (neuropilin and tolloid like 2)
- BOP1 (BOP1 ribosomal biogenesis factor)
- CDC25A (cell division cycle 25A)
- BYSL (bystin like)
- MYBL1 (MYB proto-oncogene like 1)
- PLK1 (polo like kinase 1)
- MCM10 (minichromosome maintenance 10 replication initiation factor)
- GAL (galanin and GMAP prepropeptide)
- NPTX2 (neuronal pentraxin 2)
- FABP5 (fatty acid binding protein 5)
- TCF4 (transcription factor 4)
- FOSB (FosB proto-oncogene, AP-1 transcription factor subunit)
- TFPI2 (tissue factor pathway inhibitor 2)
- EXOSC4 (exosome component 4)
- AREG (amphiregulin)
- ID2 (inhibitor of DNA binding 2)
- BAZ1A (bromodomain adjacent to zinc finger domain 1A)
- POLE2 (DNA polymerase epsilon 2, accessory subunit)
- IL13RA2 (interleukin 13 receptor subunit alpha 2)
- AGPAT5 (1-acylglycerol-3-phosphate O-acyltransferase 5)
- TFRC (transferrin receptor)
- PHLDA2 (pleckstrin homology like domain family A member 2)
- SLC20A1 (solute carrier family 20 member 1)
- XIST (X inactive specific transcript)
- NOLC1 (nucleolar and coiled-body phosphoprotein 1)
- DDX21 (DExD-box helicase 21)
- SLC25A32 (solute carrier family 25 member 32)
- CACYBP (calcyclin binding protein)
- SRM (spermidine synthase)
- ABCE1 (ATP binding cassette subfamily E member 1)
- UCK2 (uridine-cytidine kinase 2)
- EGR3 (early growth response 3)
- KCTD12 (potassium channel tetramerization domain containing 12)
- CPB1 (carboxypeptidase B1)
- RGS2 (regulator of G protein signaling 2)
- IER3 (immediate early response 3)
- NOP16 (NOP16 nucleolar protein)
- DPH2 (diphthamide biosynthesis 2)
- CX3CR1 (C-X3-C motif chemokine receptor 1)
- PTGS2 (prostaglandin-endoperoxide synthase 2)
- SUV39H1 (SUV39H1 histone lysine methyltransferase)
- PAICS (phosphoribosylaminoimidazole carboxylase and phosphoribosylaminoimidazolesuccinocarboxamide synthase)
- FOSL1 (FOS like 1, AP-1 transcription factor subunit)
- DUSP7 (dual specificity phosphatase 7)
- EGR2 (early growth response 2)
- LRP8 (LDL receptor related protein 8)
- INPP1 (inositol polyphosphate-1-phosphatase)
- CLEC2B (C-type lectin domain family 2 member B)
- MYC (MYC proto-oncogene, bHLH transcription factor)
- CHST2 (carbohydrate sulfotransferase 2)
- FAM216A (family with sequence similarity 216 member A)
- MRTO4 (MRT4 homolog, ribosome maturation factor)
- DUSP6 (dual specificity phosphatase 6)
- ODC1 (ornithine decarboxylase 1)
- TRIP13 (thyroid hormone receptor interactor 13)
- SH2B3 (SH2B adaptor protein 3)
- NID1 (nidogen 1)
- GTPBP4 (GTP binding protein 4)
- EGR1 (early growth response 1)
- GRWD1 (glutamate rich WD repeat containing 1)
- AIM2 (absent in melanoma 2)
- POLR3G (RNA polymerase III subunit G)
- MAK16 (MAK16 homolog)
- PNO1 (partner of NOB1 homolog)
- GCH1 (GTP cyclohydrolase 1)
- ID1 (inhibitor of DNA binding 1)
- HPRT1 (hypoxanthine phosphoribosyltransferase 1)
- TMEM158 (transmembrane protein 158)
- RAB31 (RAB31, member RAS oncogene family)
- TGFB1 (transforming growth factor beta 1)
